TMSB4Y
Homo sapiens, CM4AI KOLF21J CRISPRi Gene Perturbation Atlas, Harmonizome

Up-regulated genes (227):
FATE1, HES5, NYX, SRPK3, CFI, ANXA1, TACSTD2, TMEM235, FAM90A12, RPL35, ADGRA1, NOTCH2NLR, TRIM29, SCN2B, ROM1, DOCK7, AQP7, MPO, UBA52, MEP1A, FABP1, SLC25A41, C11orf97, RGS21, CRTAM,
ANKRD52, ELAVL4, ADSL, TSPYL6, SELENOW, TMA7, IDH3A, GNL3L, AMHR2, ASB4, PTGER1, BCL7B, QSOX2, SPDYC, PMP2, ERVFRD-1, PAG1, DHRS9, SPDYE12, SLC32A1, TP63, GLYAT, NPLOC4, KLRK1, KISS1,
HNF1B, PLXNB3, RSAD2, SLC45A2, CA5A, GP1BB, BLTP3A, UTS2R, TEX35, LRRC72, KCNK3, SYMPK, C1QL4, UPK3BL2, CD79A, GLRA2, DDB2, OR10G3, SLC9A7, TMEM255A, EN2, MTPAP, SUPT20HL1, SHLD1, CPHXL,
CBLIF, CPSF4L, HNF1A, UCP1, RALGAPA1, C8orf90, GMPR2, NPRL3, MEGF8, DRD3, ALPK2, GSDMA, SFRP5, MS4A15, RGSL1, LBX2, TSPAN1, ZCCHC12, THAP12, SETSIP, SDR9C7, SKOR1, WFDC2, ITGA1, SYNGR4,
ABCB5, OR56B1, TBCK, FETUB, SLC8A1, PLAC1, HHATL, SLFN11, NPFF, NPAP1, HUS1, PAX7, TRIM55, KCNJ1, SIX6, EML5, OR2B6, TGM7, FAM178B, CPLX1, EZH1, DEFB134, EML2, GSTM5, WDR37,
ZNF22, SNAI2, LAMB3, DNMT3L, DMRTC1B, LPAR1, CLEC6A, GPR179, ZP2, RGS18, DNTTIP1, CHST5, PRSS54, DSG1, PASD1, CHRND, LOC112694756, MMP21, TCAF2, CCT5, POU3F3, ITGAD, CRLF1, NOX3, EDN3,
SPMIP11, GPR26, RAB7B, PCDHA7, SCPPPQ1, OR13H1, TAS1R1, MTTP, ZNF132, ZC3H12D, GAB1, NIPAL4, SLC18A3, CRB1, MORC1, PI16, TEX12, FNDC3A, ADAP1, KIAA1755, CTHRC1, H4C3, MCEMP1, LILRA4, AKR1C2,
SYT5, MOGAT3, MYH6, NNMT, NPIPA8, OR51I2, IGSF8, IRX4, GPALPP1, CTSS, CHRM5, TLR7, ZNF205, CD8A, SNRNP70, SLC6A20, GLB1L2, MAGEC3, SLC7A9, RAMAC, CLEC20A, NLRP6, PPP4R3A, PDIK1L, DDX39B,
TBXT, MEIG1, OR9Q1, ZSCAN18, MRPS23, MAJIN, KLHL3, ADAMTS6, IL12RB1, GNAT1, ST6GALNAC2, GSG1L2, CYBB, OLAH, CCL25, KLHL1, CFHR5, GLUD2, ZNF100, GPR35, NFAM1, NOTCH2NLA, OR8D4, BSND, CTXND1,
CLCNKA, PSMB9
